Organism: Mus musculus
Source: Enrichr library Drug Perturbations from GEO
Set type: genes differentially expressed after treatment with a drug or compound
Resource: http://www.ncbi.nlm.nih.gov/geo/

Up-regulated or higher (353):
1200015M12Rik, 1200016E24RIK, 3930401B19Rik, 6430706D22Rik, A630038E17Rik, Abcg1, Acadvl, Alyref2, Ankrd13a, Ankrd44, Anp32b, Anxa1, Anxa5, Ap2m1, Apobec3, Apoe, Arhgdia, Arid1a, Arpc2, Arsi, Atp1b3, Atp5f1a, Atp5pf, Atp6v0c, Atp8a1,
AU020206, AW112010, AW549877, B2m, Birc5, Brd2, Bsg, Btg1, C1qa, C1qb, C1qc, C3, Capns1, Capza2, Cbr2, Ccl21a, Ccl25, Cd164, Cd3e, Cd3g, Cd7, Cd74, Cebpa, Chmp4b, Cltc,
Cmip, Copa, Coro1b, Crip1, Crip3, Csf1r, Csnk1g2, Cst3, Cstb, Ctnnb1, Ctsb, Ctsc, Ctsd, Ctsl, Ctsz, Cxcl12, Cxcr4, D17H6S56E-5, Dcn, Dcxr, Ddit4, Ddx3x, Ddx6, Desi1, Dnajc13,
Dnajc7, Dnmt1, Dsp, Dtx3, Dync1h1, E430024C06RIK, Eef1b2, Eef1g, Eef2, Eif3b, Eif4a2, Eif4b, Eif4e3, Elk4, Elovl5, Enpep, Epc1, Erdr1x, Ero1a, Ets1, Ewsr1, Fabp5, Fam117a, Fasn, Fcgbp,
Fkbp5, Frmd8, Fth1, Ftl1, Fus, Fxr2, Gabarap, Gas5, Gas6, Gatad2b, GM19558, GM20253, Gm3579, GM3601, Gm4076, Gm6402, Gns, Gpi1, Gpr108, Grn, Gsn, Gstp1, Gzma, H19, H2-Aa,
H2-Ab1, H2-D1, H2-Eb1, H2-K1, H2-Q7, Hadha, Hdgf, Hexa, Hmga1b, Hmgb2, Hnrnpa3, Hnrnpc, Hnrnpd, Hnrnpu, Hnrnpul1, Hp1bp3, Hpgd, Iars1, Ifi30, Ifi47, Ifit1, Ifitm2, Ifitm3, Ifngr1, Ighg1,
Ighm, Igkv6-23, Igkv8-30, Il2rg, Inmt, Irf7, Isg20, Itm2b, Itm2c, Jchain, Klf13, Krt18, Krt8, Lamp2, Laptm4a, Laptm5, Larp4b, Lgals3, Lgals3bp, Lgals9, Lifr, LOC100044627, Lpl, Lsp1, Luc7l3,
Ly6a, Ly6c1, Ly6d, Malat1, Man2a1, Mki67, Mknk2, Mlxip, Mmp2, Mndal, Mpeg1, Mprip, Mt2, Psap, Myb, Myh9, Mylip, Myo18a, Myo1g, Naca, Nckap1, Ndrg3, Ndufa3, Neat1, Nedd4,
Ngp, Nkg7, Nop53, Notch1, Npepl1, Cnp, Ear2, Nr3c1, Sf1, Nucleolin, Nudt3, Numa1, Nup210, Oat, Ogt, Oma1, Pabpn1, Pacsin2, Pax1, Pdcd4, Pdcd5, Pepd, Pfn1, Pgls, Pisd-ps3,
Plac8, Pld3, Plec, Pltp, Ppp4c, Prep, Prkcb, Prnp, Prrc2a, Prss16, Prxl2b, Psat1, Psmb10, Psmb8, Psmb9, Psmd2, Ptbp1, Ptpn22, Ptprc, Qrich1, RAB1, Rac1, Rac2, Rbck1, Rcc2,
Rcsd1, Rere, Retnla, Rheb, Rhob, Rnaset2a, Rnpepl1, Rpl23a, Rpl28, Rpl31-ps12, Rpl31-ps17, Rpl36a, Rpl37rt, Rpl4, Rpl7, Rps17, Rps23, Rps29, Rras2, Rtn3, S100a11, S100a8, S100a9, Safb, Sat1,
Scand1, Scd1, Sdha, Sec24c, Sec31a, Selenop, Selenow, Selplg, Serinc3, Serpinb6a, Set, Sgpl1, Sh3bgrl3, Shisa5, Sidt2, Slc25a4, Slc28a2, Slc3a2, Slc40a1, Slc46a2, Sltm, Smarca4, Smarcd2, Sp1, Sp3,
Spint2, Spop, Sprr2a2, Sqstm1, Srgn, Srsf4, Srsf5, Stat1, Stk25, Supt16, Tap2, Tbata, Tcf7, Tgtp1, Thy1, Tle5, Tmbim6, Tmem131, Tmem131l, Tnc, Tpp1, Tpr, Trgv1, Trgv3, Trgv4,
Tsc22d1, Tsc22d3, Tspan13, Tubb5, Txnip, Tyrobp, Uba1, Ubd, Ucp2, Ufsp1, Usp18, Usp5, Vamp8, Vars1, Vcam1, Vcp, Wasf2, Wbp2, Wdr82, Wnk1, Xist, Xrcc6, Ywhaz, Zfp36l1, Zfp36l2,
Zfp422, Zmiz2, Zmynd8

Down-regulated or lower (247):
Bud23, Gm6788, Ptma, Rpl15, Polr2i, Rpl7a, Tomm20, Swi5, Ldhb, Sdhb, Ostc, Ccr9, Mad2l1, Snrpb, Tnk2, Pbdc1, Dynll1, Rpl35a, Rplp1, Rps10, Eno1b, Myl6, Bud31, Snrpe, Kdg4,
Rps27rt, Rbm3, Cct6a, Psma2, Rpsa, Dnajb1, Uqcrh, Capza1, Oaz1-ps, Sash3, Pebp1, Vbp1, Eef1e1, Snu13, Slfn2, Eif3e, Cep20, Ran, Nabp1, Ndufb11, Rps27l, Sec61g, Hsp90aa1, Eif1b, Actn4,
Atp5mk, Rps12, Cnot6, Rgcc, Cacybp, Rpl19, Rps4x, Arln, Hspa5, Immp1l, Igh-VJ558, Edem1, Rhoh, Selenoh, Rps18-ps6, Pank3, Cox4i1, Hspa8, Dnaja1, Atp5mc3, Sft2d1, Lbr, Ptpn6, Ptprcap, Rpl14-ps1,
Rnf145, Ccnb2, Snrpc, Cks1b, LOC630855, Cyc1, Pcna, Sqle, LOC100048552, Rps25, H2az2, Uba52, Tuba1a, Cd8b1, Rpl13a, Kdm3a, Rps8, LOC381765, Rpl34, Rpl17-ps10, Pabpc1, Ndufb9, Arpc3, Rpl13, Rps16-ps2,
Rpl10a, Cdk2ap1, Dgkz, Idi1, Atp5f1c, Tmsb4x, Sar1b, Gm10268, Asf1b, Sumo2, Paip2, Rpl18, Ubald1, Taf9, Ube2n, Pbk, Atl2, Gm10269, Egr1, Snrpd2, BC094435, Chchd1, Hmgcs1, Hspe1, Pom121,
Rps14, Rps27a, H3f3a, Tipin, Selenok, Rpl22, Ube2s, Ndufb4, Srsf7, Cycs, Psmb7, Hbb-b1, Slc38a2, Snrpg, Hdac1, Psmb6, Ppp1r18, Ube2c, Polr2j, Ccng2, Aurka, Kpna2, Gm5805, Rpl37a, Ldha,
Cops3, Dntt, Itm2a, Eno1, Chchd2l2, Rpa3, Ets2, Cks2, Dnajc15, LOC100503721, Rpl11, Rpl27a, Ndufa7, Arhgdib, Cct8, Mrpl58, Gimap6, H2ax, Ccnd3, Rpl35, Slbp, Rpl36, Selenof, Rpl6, Coro1a,
Sit1, Ppp1ca, Hmgn1, Mrpl22, Nop10, Rpl39, Cox7a2, Rps3, Wdr45b, Gabarapl2, Psma7, Dock2, Tomm5, Gmnn, Ap3s1, Banf1, Ppp2ca, Tpt1, Supt4b, Arid2, Rack1, Atp5me, Sf3b4, Erh, Rpl27,
Gm12481, Rps11, Dmac1, Psmc3, Myl12a, Hnrnpll, Ndufa8, Eif3i, Cdk1, Ezh2, Gapdh, Actb, Sap18b, Lamtor5, Rplp0, Pdha1, Ubb-ps, Rps3a1, Nme2, Sub1, Rpl12, Ubald2, Nsg2, Cox6a1, H2ac23,
U2af2, Timm23, Hmgn2-ps1, Polr2k, Gnb2, Hsph1, Rps7, Rpl17-ps9, Rps24, Hsp90ab1, Rgs10, Eif3d, Uqcrfs1, Hint1, Rps5, Mrps14, Elob, Hat1, Ndufa13, Rrm2, Cdca7, Ywhah

Gene list: genistein 5280961 mouse GSE2889 sample 3606
Study: GSE2889
